Set: gossypol-4762
Species: Homo sapiens
Database: Harmonizome dataset CMAP Signatures of Differentially Expressed Genes for Small Molecules
Set type: small molecule perturbation
Association: gene-small molecule associations by differential expression of gene following small molecule perturbation
Measurement: gene expression by microarray

Increased expression (97):
RHBG DCBLD2 DUSP10 C10orf95 VLDLR AKT3 SLC6A9 HRK BNIP3L PPP1R37 FYN MFSD6 RASIP1 PMAIP1 TMEM45A LMO4 CROCC PER2 PCK2 CELF2 ARHGEF2 SLC43A1 NEU3 GADD45A RNF125
BHLHE40 CHST2 TSC22D3 ART1 PSPH RETN NUPR1 SH3TC1 ZSCAN12 LLPH CD209 MAP1B CD55 RNF126P1 C1orf54 LIMCH1 IL21R CAMK1D FABP7 NDRG1 ATF3 KIF21B EMID1 SLC1A4 SPTBN1
HPSE2 CLGN N4BP2L2 NRP2 PARP3 CEBPG SLC7A11 CHAC1 DLX2 SYNE3 CCNG2 GRB10 MUC4 TXNIP INHBE LHFPL2 FBLN1 ACSL5 COPZ2 CDH8 WSB1 CA4 PIK3IP1 NEAT1 MIOS
TNFRSF8 HPGD ICAM1 ZNF362 TRIB3 CHI3L1 PPP1R2C TNFAIP3 NFIL3 DPP4 GTPBP2 DDIT3 VEGFA MYC FBXL8 FSTL1 SCAND2P NOD1 ASNS KLHL24 DDIT4 RBFOX1

Decreased expression (98):
- ACSF2 (acyl-CoA synthetase family member 2)
- ADCY7 (adenylate cyclase 7)
- ARC (activity regulated cytoskeleton associated protein)
- ARHGEF1 (Rho guanine nucleotide exchange factor 1)
- ARID3B (AT-rich interaction domain 3B)
- ASAP1-IT1 (ASAP1 intronic transcript 1)
- BCL11B (BCL11 transcription factor B)
- BRINP3 (BMP/retinoic acid inducible neural specific 3)
- C1orf105 (chromosome 1 open reading frame 105)
- CAMK1 (calcium/calmodulin dependent protein kinase I)
- CBL (Cbl proto-oncogene)
- CCDC68 (coiled-coil domain containing 68)
- CEP97 (centrosomal protein 97)
- CIC (capicua transcriptional repressor)
- CNNM1 (cyclin and CBS domain divalent metal cation transport mediator 1)
- COCH (cochlin)
- CTSK (cathepsin K)
- DAPP1 (dual adaptor of phosphotyrosine and 3-phosphoinositides 1)
- DEF6 (DEF6 guanine nucleotide exchange factor)
- ECHDC3 (enoyl-CoA hydratase domain containing 3)
- EGFL7 (EGF like domain multiple 7)
- EGLN3 (egl-9 family hypoxia inducible factor 3)
- EPPK1 (epiplakin 1)
- ERCC6L (ERCC excision repair 6 like DNA helicase)
- ERN2 (endoplasmic reticulum to nucleus signaling 2)
- ETNK2 (ethanolamine kinase 2)
- F2R (coagulation factor II thrombin receptor)
- FADS2 (fatty acid desaturase 2)
- GAMT (guanidinoacetate N-methyltransferase)
- GMPR (guanosine monophosphate reductase)
- GNB1L (G protein subunit beta 1 like)
- GPATCH3 (G-patch domain containing 3)
- HCAR3 (hydroxycarboxylic acid receptor 3)
- HLA-J (major histocompatibility complex, class I, J (pseudogene))
- HOXB2 (homeobox B2)
- HOXC13 (homeobox C13)
- HSD17B14 (hydroxysteroid 17-beta dehydrogenase 14)
- HSPA1A (heat shock protein family A (Hsp70) member 1A)
- HSPA2 (heat shock protein family A (Hsp70) member 2)
- IRF2BP1 (interferon regulatory factor 2 binding protein 1)
- JMJD4 (jumonji domain containing 4)
- LHPP (phospholysine phosphohistidine inorganic pyrophosphate phosphatase)
- LINC03124 (long independently transcribed non-coding RNA 3124)
- LY6G6C (lymphocyte antigen 6 family member G6C)
- LZTS3 (leucine zipper tumor suppressor family member 3)
- MAP3K8 (mitogen-activated protein kinase kinase kinase 8)
- MED9 (mediator complex subunit 9)
- MRPS18C (mitochondrial ribosomal protein S18C)
- NALF2 (NALCN channel auxiliary factor 2)
- NHERF2 (NHERF family PDZ scaffold protein 2)
- NOL12 (nucleolar protein 12)
- NPR3 (natriuretic peptide receptor 3)
- NPTX1 (neuronal pentraxin 1)
- NT5DC3 (5'-nucleotidase domain containing 3)
- PCDHB13 (protocadherin beta 13)
- PCDHB3 (protocadherin beta 3)
- PCDHB8 (protocadherin beta 8)
- PGR (progesterone receptor)
- PIGQ (phosphatidylinositol glycan anchor biosynthesis class Q)
- PIP5K1C (phosphatidylinositol-4-phosphate 5-kinase type 1 gamma)
- PLEKHA6 (pleckstrin homology domain containing A6)
- PLEKHO2 (pleckstrin homology domain containing O2)
- POM121 (POM121 transmembrane nucleoporin)
- PPP1R3C (protein phosphatase 1 regulatory subunit 3C)
- PPP2R3B (protein phosphatase 2 regulatory subunit B''beta)
- PRMT7 (protein arginine methyltransferase 7)
- RAB36 (RAB36, member RAS oncogene family)
- RAD54L2 (RAD54 like 2)
- RAI2 (retinoic acid induced 2)
- RECQL4 (RecQ like helicase 4)
- RIC8B (RIC8 guanine nucleotide exchange factor B)
- RNF31 (ring finger protein 31)
- RPA4 (replication protein A4)
- RPL23AP32 (ribosomal protein L23a pseudogene 32)
- RPS6KA4 (ribosomal protein S6 kinase A4)
- S100A2 (S100 calcium binding protein A2)
- SERPINI1 (serpin family I member 1)
- SETD1A (SET domain containing 1A, histone lysine methyltransferase)
- SHARPIN (SHANK associated RH domain interactor)
- SIX1 (SIX homeobox 1)
- SLC34A2 (solute carrier family 34 member 2)
- SLC68A1 (solute carrier family 68 member 1)
- SMARCD3 (SWI/SNF related BAF chromatin remodeling complex subunit D3)
- SPATA2L (spermatogenesis associated 2 like)
- STMN3 (stathmin 3)
- TENT5C (terminal nucleotidyltransferase 5C)
- TK1 (thymidine kinase 1)
- TUBA3C (tubulin alpha 3c)
- UNC93B1 (unc-93B1 regulator of TLR signaling)
- VASH2 (vasohibin 2)
- WHRN (whirlin)
- ZC3H3 (zinc finger CCCH-type containing 3)
- ZDHHC11 (zDHHC palmitoyltransferase 11)
- ZDHHC14 (zDHHC palmitoyltransferase 14)
- ZNF137P (zinc finger protein 137, pseudogene)
- ZNF35 (zinc finger protein 35)
- ZNF506 (zinc finger protein 506)
- ZNF862 (zinc finger protein 862)
